# CPC009 PC3 6H-mafenide hydrochloride-10.0

Organism: Homo sapiens
Source: Enrichr library LINCS L1000 Chem Pert
Set type: genes differentially expressed after treatment with a drug or compound
Resource: https://clue.io/

Up-regulated or higher (4):
CLCNKB, MYCBP, SNHG20, SHTN1
